CPC006 WSUDLCL2 6H-cay10618-10.0
Homo sapiens, Enrichr library LINCS L1000 Chem Pert

Set type: genes differentially expressed after treatment with a drug or compound
Resource: https://clue.io/

Up-regulated or higher (103):
ABCD3, ABR, ADAMTS7, ADARB1, ADCY2, ADCY9, ADH5, AKAP13, ALDH18A1, ALMS1, ANGPT2, ANP32A, APBB2, APEH, ARFGAP1, ARL4C, ARRB2, ASMT, ASRGL1, ATP2B1, ATXN1, AURKA, BAP1, C1orf115, C2CD5,
C5, CA14, CBFA2T2, CBLL1, CCL25, CD7, CDC14A, CDH3, CENPN, CEP76, CGA, CHAC1, CNMD, CYP2W1, DCAF11, DLEC1, DNAJC6, DPF2, EDA2R, EPOR, FBXO11, GABRB3, GBX1, GPR22, GRID2,
GRIN1, GUCY1B2, GYS1, HEMK1, HESX1, HNRNPA3, HUS1, IFT81, IL6ST, INF2, ITGA8, JUN, KBTBD2, KRT5, LUM, NPEPL1, P2RY14, P2RY2, PDE4DIP, PKLR, PLXNA1, PPFIBP2, PPP1R14B, PPP2R5D, PREPL,
PTGDR, PTPN22, PTPRF, PTPRJ, PTPRO, PYY, RAB27A, REEP4, RPA1, RREB1, SLC1A4, SMYD3, SOX11, TACC2, TALDO1, TANC2, TAX1BP1, TCF12, TCP10L3, TG, TJAP1, TRIM13, VAPB, WNT7A, WSB2,
ZNF362, ZNF512B, ZXDB

Down-regulated or lower (68):
GRM1, DEXI, PSG6, NREP, CDC20, ALDH9A1, GNAT1, CHMP6, ALDOA, KRTAP9-9, IGHM, KRT84, CACYBP, NHLRC2, GNAS, CDC42SE1, FKBP14, MELK, CEP57, CDK10, BSPRY, ATXN10, RASGRF1, EYA2, COL11A2,
BICC1, ARF6, IGFBP1, AP3S2, GAPDH, SLC35F6, DNAH3, ECEL1, GALR1, ASPH, GDPD5, DHDDS, NOL3, MISP, STX4, ZC3H7B, NRG1, TIPARP, PLS1, AGPAT1, ATXN7L1, DCTN5, P4HA2, MAP1LC3B, KSR1,
PAPPA2, KCNK15, CCHCR1, DOC2B, KCNK10, GPR183, CD86, ZNF586, EED, RBKS, COL6A1, CACNB2, CCDC144A, HSPH1, CLEC1B, MAN2B1, HCG4B, CORO1A
